Organism: Homo sapiens
Source: Harmonizome dataset CMAP Signatures of Differentially Expressed Genes for Small Molecules
Set type: small molecule perturbation
Association: gene-small molecule associations by differential expression of gene following small molecule perturbation
Measurement: gene expression by microarray

Increased expression (99):
- ABCB6 (ATP binding cassette subfamily B member 6 (LAN blood group))
- ABHD4 (abhydrolase domain containing 4, N-acyl phospholipase B)
- ARFGAP3 (ARF GTPase activating protein 3)
- ARMCX5 (armadillo repeat containing X-linked 5)
- ASNS (asparagine synthetase (glutamine-hydrolyzing))
- ATF2 (activating transcription factor 2)
- ATG4A (autophagy related 4A cysteine peptidase)
- ATP8B2 (ATPase phospholipid transporting 8B2)
- B4GALNT1 (beta-1,4-N-acetyl-galactosaminyltransferase 1)
- BAG2 (BAG cochaperone 2)
- BAG3 (BAG cochaperone 3)
- BMP4 (bone morphogenetic protein 4)
- BRF2 (BRF2 general transcription factor IIIB subunit)
- CACYBP (calcyclin binding protein)
- CASP7 (caspase 7)
- CCNG2 (cyclin G2)
- CDK2AP2 (cyclin dependent kinase 2 associated protein 2)
- CHORDC1 (cysteine and histidine rich domain containing 1)
- CREB3L2 (cAMP responsive element binding protein 3 like 2)
- CRELD2 (CRELD disulfide isomerase 2)
- CSRP2 (cysteine and glycine rich protein 2)
- DDIT3 (DNA damage inducible transcript 3)
- DDIT4 (DNA damage inducible transcript 4)
- DHRS2 (dehydrogenase/reductase 2)
- DNAJA1 (DnaJ heat shock protein family (Hsp40) member A1)
- DNAJB1 (DnaJ heat shock protein family (Hsp40) member B1)
- DNAJB2 (DnaJ heat shock protein family (Hsp40) member B2)
- DNAJB4 (DnaJ heat shock protein family (Hsp40) member B4)
- DNAJB9 (DnaJ heat shock protein family (Hsp40) member B9)
- DNAJC12 (DnaJ heat shock protein family (Hsp40) member C12)
- EDEM1 (ER degradation enhancing alpha-mannosidase like protein 1)
- FGFR2 (fibroblast growth factor receptor 2)
- FKBP14 (FKBP prolyl isomerase 14)
- FNDC3A (fibronectin type III domain containing 3A)
- FNDC3B (fibronectin type III domain containing 3B)
- GADD45A (growth arrest and DNA damage inducible alpha)
- GLRX (glutaredoxin)
- GTF3C3 (general transcription factor IIIC subunit 3)
- HERPUD1 (homocysteine inducible ER protein with ubiquitin like domain 1)
- HIKESHI (heat shock protein nuclear import factor hikeshi)
- HLA-F (major histocompatibility complex, class I, F)
- HMGCS1 (3-hydroxy-3-methylglutaryl-CoA synthase 1)
- HMOX1 (heme oxygenase 1)
- HSD17B7 (hydroxysteroid 17-beta dehydrogenase 7)
- HSP90B1 (heat shock protein 90 beta family member 1)
- HSPA13 (heat shock protein family A (Hsp70) member 13)
- HSPA1A (heat shock protein family A (Hsp70) member 1A)
- HSPA4L (heat shock protein family A (Hsp70) member 4 like)
- HSPA5 (heat shock protein family A (Hsp70) member 5)
- HSPA6 (heat shock protein family A (Hsp70) member 6)
- HSPH1 (heat shock protein family H (Hsp110) member 1)
- HTATIP2 (HIV-1 Tat interactive protein 2)
- HYOU1 (hypoxia up-regulated 1)
- JMJD6 (jumonji domain containing 6, arginine demethylase and lysine hydroxylase)
- KDM4A (lysine demethylase 4A)
- LPIN1 (lipin 1)
- LZTFL1 (leucine zipper transcription factor like 1)
- MANF (mesencephalic astrocyte derived neurotrophic factor)
- MBNL2 (muscleblind like splicing regulator 2)
- MIR22HG (MIR22 host gene)
- MLLT11 (MLLT11 transcription factor 7 cofactor)
- MORC4 (MORC family CW-type zinc finger 4)
- NAP1L2 (nucleosome assembly protein 1 like 2)
- OSBPL1A (oxysterol binding protein like 1A)
- P4HA2 (prolyl 4-hydroxylase subunit alpha 2)
- PCNX4 (pecanex 4)
- PDIA4 (protein disulfide isomerase family A member 4)
- PDS5A (PDS5 cohesin associated factor A)
- PJA2 (praja ring finger ubiquitin ligase 2)
- PPID (peptidylprolyl isomerase D)
- PPM1E (protein phosphatase, Mg2+/Mn2+ dependent 1E)
- PPP4R3B (protein phosphatase 4 regulatory subunit 3B)
- RCAN1 (regulator of calcineurin 1)
- RHOQ (ras homolog family member Q)
- RRBP1 (ribosome binding protein 1)
- SDF2L1 (stromal cell derived factor 2 like 1)
- SEC24D (SEC24 homolog D, COPII component)
- SEL1L (SEL1L adaptor subunit of SYVN1 ubiquitin ligase)
- SERP1 (stress associated endoplasmic reticulum protein 1)
- SERPINH1 (serpin family H member 1)
- SH3BGR (SH3 domain binding glutamate rich protein)
- SLC1A4 (solute carrier family 1 member 4)
- SLC39A7 (solute carrier family 39 member 7)
- SLC5A3 (solute carrier family 5 member 3)
- SLC7A1 (solute carrier family 7 member 1)
- SLC7A11 (solute carrier family 7 member 11)
- SMCO4 (single-pass membrane protein with coiled-coil domains 4)
- SUPT7L (SPT7 like, STAGA complex subunit gamma)
- TES (testin LIM domain protein)
- TMED7 (transmembrane p24 trafficking protein 7)
- TRIM2 (tripartite motif containing 2)
- TSPYL2 (TSPY like 2)
- TVP23B (trans-golgi network vesicle protein 23 homolog B)
- UBB (ubiquitin B)
- ULBP2 (UL16 binding protein 2)
- WIPI1 (WD repeat domain, phosphoinositide interacting 1)
- ZNF134 (zinc finger protein 134)
- ZNF165 (zinc finger protein 165)
- ZNF227 (zinc finger protein 227)

Decreased expression (99):
ARRB2 MTARC1 BAMBI TRAPPC12 EXOC3 IER2 EPS8L2 MYC IL10RB PCF11 IRX5 DYNC2I1 IRAK1 LSM2 RNF25 FA2H SCO2 TLCD3A TBC1D31 EGR3 TRAF5 RBM15B TBP POLR3D TBCC
CSTF3 PIK3C2A RSAD1 MCM10 ESRP2 TSEN2 FHOD1 FASTKD1 BIK BLM ASTE1 ANKRD36B INF2 DNMBP GNG10 NFKBIA THEM6 RAPGEFL1 NXT1 KLF10 GATC CNNM4 ANKEF1 GPR19 FN3KRP
OSGEPL1 TRIM45 PPRC1 TMEM39B POLR1E NSMF BATF AOPEP BMAL2 ID1 RGS16 PMS1 RLIG1 RBBP6 TERF2 ALG6 SLC22A5 ZBTB24 COBL PTCD2 MKNK1 PABPC4 PWP2 ACYP1 GLMN
NR1H3 ZDHHC13 ATAD5 P2RY2 EPPK1 EFNA1 LRP3 SETD6 SMAD7 DTL DIP2A HOXC11 TGIF2 PRKCD ACKR3 MAP3K11 TUT7 NPY1R MOCS3 C5 ZXDC C1orf35 NRIP1 WASF1

Gene set: tanespimycin-1063
